Organism: Homo sapiens
Source: Harmonizome dataset Tahoe Therapeutics Tahoe 100M Perturbation Atlas
Set type: drug perturbation
Association: gene-drug perturbation associations by differential expression of gene following drug perturbation
Measurement: gene expression by RNA-seq

Increased expression (100):
- NDRG1 (N-myc downstream regulated 1)
- HSP90B1 (heat shock protein 90 beta family member 1)
- CDH13 (cadherin 13)
- EXT1 (exostosin glycosyltransferase 1)
- SPOCK1 (SPARC (osteonectin), cwcv and kazal like domains proteoglycan 1)
- PLOD2 (procollagen-lysine,2-oxoglutarate 5-dioxygenase 2)
- COL6A3 (collagen type VI alpha 3 chain)
- LDHA (lactate dehydrogenase A)
- TGFBI (transforming growth factor beta induced)
- IER3 (immediate early response 3)
- NKAIN3 (sodium/potassium transporting ATPase interacting 3)
- ZSWIM6 (zinc finger SWIM-type containing 6)
- PABPC1 (poly(A) binding protein cytoplasmic 1)
- TRIO (trio Rho guanine nucleotide exchange factor)
- ACTG1 (actin gamma 1)
- ATXN1 (ataxin 1)
- ASPH (aspartate beta-hydroxylase)
- SQSTM1 (sequestosome 1)
- GBE1 (1,4-alpha-glucan branching enzyme 1)
- JARID2 (jumonji and AT-rich interaction domain containing 2)
- ZC3HAV1 (zinc finger CCCH-type containing, antiviral 1)
- FN1 (fibronectin 1)
- GFPT1 (glutamine--fructose-6-phosphate transaminase 1)
- LIMS1 (LIM zinc finger domain containing 1)
- FBN1 (fibrillin 1)
- LPP (LIM domain containing preferred translocation partner in lipoma)
- CXCL8 (C-X-C motif chemokine ligand 8)
- HNRNPA2B1 (heterogeneous nuclear ribonucleoprotein A2/B1)
- ITPR1 (inositol 1,4,5-trisphosphate receptor type 1)
- GNB1 (G protein subunit beta 1)
- NAV2 (neuron navigator 2)
- HILPDA (hypoxia inducible lipid droplet associated)
- ERRFI1 (ERBB receptor feedback inhibitor 1)
- CANX (calnexin)
- IL6ST (interleukin 6 cytokine family signal transducer)
- TPT1 (tumor protein, translationally-controlled 1)
- CALU (calumenin)
- COL5A1 (collagen type V alpha 1 chain)
- GNAI3 (G protein subunit alpha i3)
- VIM (vimentin)
- MTDH (metadherin)
- CCNY (cyclin Y)
- PDIA5 (protein disulfide isomerase family A member 5)
- SP100 (SP100 nuclear body protein)
- STC1 (stanniocalcin 1)
- MACF1 (microtubule actin crosslinking factor 1)
- ADM (adrenomedullin)
- DST (dystonin)
- RIGI (RNA sensor RIG-I)
- TM4SF1 (transmembrane 4 L six family member 1)
- BNIP3L (BCL2 interacting protein 3 like)
- IARS1 (isoleucyl-tRNA synthetase 1)
- RABGEF1 (RAB guanine nucleotide exchange factor 1)
- NPM1 (nucleophosmin 1)
- HSPA9 (heat shock protein family A (Hsp70) member 9)
- HIPK2 (homeodomain interacting protein kinase 2)
- RPS3 (ribosomal protein S3)
- ANKHD1 (ankyrin repeat and KH domain containing 1)
- GOLGB1 (golgin B1)
- COL1A1 (collagen type I alpha 1 chain)
- AHNAK (AHNAK nucleoprotein)
- SEC31A (SEC31 homolog A, COPII component)
- RND3 (Rho family GTPase 3)
- NEK10 (NIMA related kinase 10)
- HDAC9 (histone deacetylase 9)
- EIF1 (eukaryotic translation initiation factor 1)
- NAV1 (neuron navigator 1)
- VCL (vinculin)
- ABL2 (ABL proto-oncogene 2, non-receptor tyrosine kinase)
- GDI2 (GDP dissociation inhibitor 2)
- TTC3 (tetratricopeptide repeat domain 3)
- ASAP1 (ArfGAP with SH3 domain, ankyrin repeat and PH domain 1)
- IMMP2L (inner mitochondrial membrane peptidase subunit 2)
- HERPUD1 (homocysteine inducible ER protein with ubiquitin like domain 1)
- COPB1 (coat protein complex I subunit beta 1)
- HIVEP2 (HIVEP zinc finger 2)
- EGFR (epidermal growth factor receptor)
- NAP1L1 (nucleosome assembly protein 1 like 1)
- PLCB1 (phospholipase C beta 1)
- NPAS2 (neuronal PAS domain protein 2)
- ARL4C (ARF like GTPase 4C)
- INTS6 (integrator complex subunit 6)
- RALY (RALY heterogeneous nuclear ribonucleoprotein)
- ANXA1 (annexin A1)
- TPM4 (tropomyosin 4)
- SMG1 (SMG1 nonsense mediated mRNA decay associated PI3K related kinase)
- VDAC1 (voltage dependent anion channel 1)
- DDIT4 (DNA damage inducible transcript 4)
- JAK1 (Janus kinase 1)
- PGK1 (phosphoglycerate kinase 1)
- APP (amyloid beta precursor protein)
- RPL37A (ribosomal protein L37a)
- SPDYA (speedy/RINGO cell cycle regulator family member A)
- EIF2AK3 (eukaryotic translation initiation factor 2 alpha kinase 3)
- OGA (O-GlcNAcase)
- FMNL2 (formin like 2)
- PPP6R3 (protein phosphatase 6 regulatory subunit 3)
- COPA (coat protein complex I subunit alpha)
- GRB10 (growth factor receptor bound protein 10)
- CDK13 (cyclin dependent kinase 13)

Decreased expression (100):
IGFBP3, GAPDH, TMSB10, VEGFA, COL1A2, LGALS1, DPYSL3, SPARC, FTH1, P4HB, TIMP1, PKM, PDIA3, RPS6, RPL35A, HMGA2, ATP13A3, CD44, DPYD, RPS19, POSTN, ICAM1, RIPK2, SERPINE1, KLF7,
SGIP1, S100A9, RPL8, RERE, LOC112694756, YWHAZ, ITGB1, ANTXR2, EEF2, RPLP2, BHLHE40, ZNF148, TPI1, LOXL2, PSD3, GOLGA4, CXCL3, MYH9, JAK2, RPL36, MT2A, PTMA, SBF2, S100A6, RPS21,
TFPI, TAPBP, IL6, TNFRSF10B, RPL34, FTL, VEGFC, CCDC91, HAS2, RPL23, KLF6, COL6A1, MTSS1, MAP1B, PFN1, AXL, SLC20A1, SH3BGRL3, NRP1, MNAT1, FLNA, SMAD3, RARB, NRIP1, MIER1,
RPL28, MEF2A, IGFBP7, TPM1, USP3, TMEM165, TRPS1, SRSF4, SEPTIN9, STAT1, TNIP1, GSK3B, UBE2E3, ZNF292, PHLDA1, CFAP96, LTBP1, PARP8, ARRDC3, KMT2E, AGFG1, ATP1A4, SRGN, LY6E, PPP3CA

Gene set: Norepinephrine (hydrochloride)_HS-578T
Norepinephrine (hydrochloride) perturbation in HS-578T cell line (Tahoe Therapeutics)
